FZD5 knockdown 96h HT29
Homo sapiens, Enrichr library L1000 Kinase and GPCR Perturbations

Set type: genes differentially expressed after knockdown, knockout, mutation or overexpression of the named gene
Resource: https://clue.io/

Up-regulated or higher (300):
ACOXL, ADAM3A, ADAMTS20, ADCY10, ADGB, ADGRF1, AGBL3, AGO4, AGRN, AKIRIN2-AS1, ALPI, AMOT, ANKMY1, ANKRD36BP2, ANKRD7, AP4E1, ARMC9, ARSD, ASCL2, ASIC3, ATF7, ATP8B3, ATXN3L, B3GALT1, BAZ2B,
BOK, BTC, C13ORF41, CABP2, CADM4, CASS4, CCDC144A, CCDC181, CCT8L2, CDHR5, CDX2, CDY1, CERNA1, CFAP410, CFAP43, CFAP68, COLQ, COQ8B, CORO1B, CPLX2, CPVL, CRYBA1, CSN2, CTAGE1, CYLC2,
DBP, DCAF8, DDR1-DT, DDX25, DDX4, DELEC1, DENND2D, DHRS12, DKFZP434C153, DMC1, DNAJC4, DNM1, DUX4L8, DYRK1B, EDA, EFNB1, ELOA2, EMX1, ESRRA, ETFB, EXOC6B, FABP2, FAM114A2, FAM13C, FAM149B1,
FAM182B, FAM224A, FAM3A, FBXO24, FBXO4, FCGR1A, FOXD2, FOXD3, FRK, FSCN2, GABRG3, GALK2, GCM2, GLP1R, GLRA3, GNAT1, GNAT3, GP5, GPR135, GPR157, GPR25, GPR32, GPR85, GSG1, GUCY2C,
H2AC15, H2BC11, H2BC13, HAGH, HCRTR1, HDAC6, HES2, HHLA2, HIC1, HLA-DRB6, HMGCL, HNF4G, HNRNPA3P1, HS3ST3B1, IARS2, IDUA, IFNA2, IFNA8, IGH, IMPG1, INSL6, KCNJ13, KCNK15, KCNV2, KHDC4,
KIAA0509, KLF17P1, KLHL21, KNL1, KRTAP1-3, LAMA1, LARGE1, LDHAL6B, LILRB5, LINC00474, LINC00588, LINC00837, LINC01587, LOC100127886, LOC100130354, LOC100287483, LOC100505960, LOC1720, LOC254896, LOC51145, LOC57399, LRIT1, MAGEB3, MAGEB4, MASP2,
MCF2, MCF2L2, METTL25B, MIA2, MLNR, MORC1, MR1, MROH9, MST1L, MTRF1, MYH14, MYO7A, MYO7B, N4BP2L1, N4BP2L2-IT2, NAGLU, NBR2, NF1, NIN, NOP14-AS1, NOX3, NPBWR2, NPHP1, NPHP4, NSUN7,
NTN3, NYX, OR1F2P, OR2F2, OR2J2, OR2W1, OR3A2, OR7C1, OR7E19P, OTOF, OTUD7B, PACC1, PARD6B, PARP3, PBOV1, PBRM1, PCDH11X, PCDHGA11, PDE6C, PDX1, PIGQ, PKNOX1, PLA2R1, PLSCR2, PNLIPRP2,
POFUT2, POLD4, PPARA, PPEF2, PPIAL4A, PPP4R4, PRDM9, PRKCH, PRO2012, PROS1, PSORS1C1, PTH, RAB9BP1, RAD21L1, RAVER2, RBMXL2, RFX3, RNF32, RPA4, RPL13, RPL13A, RPL41, RPS19, RPS20, RPS24,
RUSF1, RXFP3, SAA3P, SACK1E, SEMA3B, SEMA3D, SERGEF, SETDB1, SIGLEC8, SIRT4, SIRT5, SLC24A1, SLC25A31, SLC2A4, SLC4A5, SLC5A4, SLC6A2, SLC9A5, SOX14, SOX30, SPACA1, SPAM1, SPATA31F2P, SPICE1, SPO11,
SQSTM1, SSX7, STAMBPL1, SYCP1, SYF2, SZT2, TADA3, TAS2R7, TAS2R9, TBC1D22B, TEX12, TIGD6, TLE6, TLX1, TMEM8B, TMPRSS15, TPT1, TPT1P8, TRGV5, TRIM15, TRMT44, TRMT9B, TRPM1, TRPV5, TTC12,
TTLL3, TTTY2, UBQLN3, ULK4, UNC93A, USH2A, USP49, VENTXP1, VHL, VILL, XYLB, ZBP1, ZBTB22, ZBTB33, ZC2HC1C, ZNF157, ZNF224, ZNF343, ZNF471, ZNF749, ZNF780B, ZNF80, ZNF81, ZPR1P1, ZSWIM8

Down-regulated or lower (300):
YY2, PCDHGA9, RAD54L2, RRP7A, LOC100131510, DENND1B, PLA2G2E, SEMA6B, CCDC30, BUB1, GPR45, MIS18A, SLC22A14, ARHGAP1, PDE1C, CDC25C, MKI67, B3GNT4, LMX1B, IGHG1, SUMO4, ZNF671, NOS1, CEP97, GPR75,
MPP2, ZNF142, PWP1, IER3, MXD3, HUS1, FRMD8, WRAP53, DDX19A, UBOX5, WNT16, RORB, PYGO1, GUCY1B2, NEUROD4, ZNF442, NOL10, TEX13B, OR5I1, FBXW4P1, CASC3, RBM34, RANGAP1, KANSL3, ATP6V0A2,
DDX31, DHRS7B, CRHR2, CPSF4, CCT5, ZC3H7B, ZNF668, ELOVL5, FOXP3, RPS3A, TBXT, CLN6, ORC5, EXOG, GEMIN7, AOC4P, CACNA1B, EIF5, SENP6, LBR, SCNN1G, HCN4, LOC100506571, KCNC3, FBXL18,
GPR107, RIF1, TMPRSS5, HMGB1, RPH3A, PLSCR3, PKMYT1, CENPA, PCYT1B, NSD1, PCDHB1, DKFZP434A062, TSPO2, CD40LG, TOPBP1, BNIP1, ZNF174, KMT2D, SLC38A1, HSD17B10, ZNF235, S100A6, MPP3, DCLRE1B, KIF5A,
LIMK1, DRP2, CDC20, BICRA, IRGQ, IRX4, BAZ1B, LPAL2, EXTL3, GABRG2, ZNF3, VN1R1, KCNC4, FKBPL, BIRC5, MRTFA, GRIP2, RRP1B, DCAF15, YWHAQ, HECW1, MRPL19, TNFRSF21, TOP3A, CST8,
CHRNG, INCENP, LMO1, TAS2R4, CDCA8, ALOXE3, RPL39, BCL2, PRR3, ZFP37, NASP, ERICH1, HJURP, CLDN11, SLC25A30, KCNJ14, TBL1Y, BICDL1, SLC66A3, BAZ2A, GPATCH4, LINC00574, ADRB1, TEX13A, OAZ1,
SLC5A2, PLK1, PCDHA2, IL22, DOLPP1, KLHL1, FSTL4, TRAIP, DRD2, R3HDM1, ILF3, MTNR1B, ATG10, NDST2, H2AP, ELP6, MT4, TIMM8A, MAU2, ELK4, RPUSD2, USP22, DRG2, CHAF1A, JPT2,
HTR5A, UBIAD1, GTSE1, ASCL3, ZNF35, SRRT, SMC4, POP1, GINS3, ABCF2, SCLY, MTMR10, MYH8, TARBP2, GTF2A2, CRABP2, CHST3, ZNF280B, AZGP1P1, CELF1, MTHFR, NPFF, ANGPT4, CACNB1, HDAC2,
KCNA4, AUNIP, PNP, ZKSCAN5, PKD2L1, SUV39H1, MED27, CDC25A, TBX6, POLDIP3, INO80D, ACRV1, PHLDB1, GMEB1, NOP56, ZNF408, SLC22A2, LENEP, CYB561, ASB7, ARHGAP11A, TMEM11, TCOF1, ARHGAP10, CCKAR,
ARSF, BTRC, ONECUT1, PA2G4, PRAMEF11, GAPDH, CNTN2, CAMK2A, ABI2, KIF2C, INTS15, INPP1, PHF2, SLC12A4, OR52A1, FANCC, CCNF, TIMM9, SMG6, DSCC1, RAD51, DPF3, PCDHB11, UBE3A, FGF23,
AURKA, SDC1, C14ORF56, RHO, KHSRP, NUFIP1, LMTK2, LGALS4, FAM76A, NRF1, TOE1, ZP2, EXOSC2, ADAM19, PGLYRP4, E2F1, COX10, ZNF460, ZNF764, TAF5, SKA1, PRAMEF12, ZBED4, ZNF614, KRT35,
ITGAE, NCAPH2, SLC19A1, ZFP64, VIPR2, GRIA3, TIMELESS, URB1, QSER1, SH3GL1, OTUB2, LPCAT3, EDC4, POLR3F, CRYGA, KIF18A, HGH1, ZIC4, NRXN1, TRPC2, KRTAP5-9, NUP188, RAE1, RPGRIP1, ZNF639
